Organism: Homo sapiens
Source: Harmonizome dataset DeepCoverMOA Drug Mechanisms of Action
Set type: drug perturbation
Association: gene-small molecule associations by differential expression of gene following small molecule perturbation
Measurement: protein expression by mass spectrometry

High expression (98):
- AZGP1 (alpha-2-glycoprotein 1, zinc-binding)
- KLHL23 (kelch like family member 23)
- DNAH12 (dynein axonemal heavy chain 12)
- PIP (prolactin induced protein)
- ECM1 (extracellular matrix protein 1)
- S100A2 (S100 calcium binding protein A2)
- TRIM29 (tripartite motif containing 29)
- KALRN (kalirin RhoGEF kinase)
- GLRX (glutaredoxin)
- CST6 (cystatin E/M)
- CTSV (cathepsin V)
- DERPC (DERPC proline and glycine rich nuclear protein)
- ZNF165 (zinc finger protein 165)
- HYLS1 (HYLS1 centriolar and ciliogenesis associated)
- TBC1D22B (TBC1 domain family member 22B)
- CBR1 (carbonyl reductase 1)
- FTL (ferritin light chain)
- OTC (ornithine transcarbamylase)
- PRXL2C (peroxiredoxin like 2C)
- WDR59 (WD repeat domain 59)
- FTH1 (ferritin heavy chain 1)
- MIS12 (MIS12 kinetochore complex component)
- PEX6 (peroxisomal biogenesis factor 6)
- MBOAT2 (membrane bound glycerophospholipid O-acyltransferase 2)
- CPN1 (carboxypeptidase N subunit 1)
- ENOX1 (ecto-NOX disulfide-thiol exchanger 1)
- ATXN3 (ataxin 3)
- MARVELD3 (MARVEL domain containing 3)
- CMC1 (C-X9-C motif containing 1)
- MERTK (MER proto-oncogene, tyrosine kinase)
- IMPA2 (inositol monophosphatase 2)
- HLA-F (major histocompatibility complex, class I, F)
- GM2A (ganglioside GM2 activator)
- HELB (DNA helicase B)
- GDE1 (glycerophosphodiester phosphodiesterase 1)
- HSPA1L (heat shock protein family A (Hsp70) member 1 like)
- NOP10 (NOP10 ribonucleoprotein)
- DROSHA (drosha ribonuclease III)
- TRIM36 (tripartite motif containing 36)
- RNF141 (ring finger protein 141)
- THAP4 (THAP domain containing 4)
- PRR3 (proline rich 3)
- KLK6 (kallikrein related peptidase 6)
- SLC1A1 (solute carrier family 1 member 1)
- PABPC1 (poly(A) binding protein cytoplasmic 1)
- CAMKMT (calmodulin-lysine N-methyltransferase)
- CCDC102A (coiled-coil domain containing 102A)
- RBX1 (ring-box 1)
- TATDN2 (TatD DNase domain containing 2)
- RPL15 (ribosomal protein L15)
- H3C15 (H3 clustered histone 15)
- RPL10 (ribosomal protein L10)
- PCGF6 (polycomb group ring finger 6)
- KDM6A (lysine demethylase 6A)
- NEK3 (NIMA related kinase 3)
- SAP30 (Sin3A associated protein 30)
- SLC38A10 (solute carrier family 38 member 10)
- HBA1 (hemoglobin subunit alpha 1)
- GLCE (glucuronic acid epimerase)
- ENPP1 (ectonucleotide pyrophosphatase/phosphodiesterase 1)
- AAMDC (adipogenesis associated Mth938 domain containing)
- SHROOM3 (shroom family member 3)
- RASSF7 (Ras association domain family member 7)
- NDST1 (N-deacetylase and N-sulfotransferase 1)
- ZC3H6 (zinc finger CCCH-type containing 6)
- GXYLT1 (glucoside xylosyltransferase 1)
- CYP4F11 (cytochrome P450 family 4 subfamily F member 11)
- PIK3C2B (phosphatidylinositol-4-phosphate 3-kinase catalytic subunit type 2 beta)
- SATB1 (SATB homeobox 1)
- GALNT14 (polypeptide N-acetylgalactosaminyltransferase 14)
- HMOX1 (heme oxygenase 1)
- BCAR3 (BCAR3 adaptor protein, NSP family member)
- BHLHA15 (basic helix-loop-helix family member a15)
- RAC3 (Rac family small GTPase 3)
- USP38 (ubiquitin specific peptidase 38)
- HLA-B (major histocompatibility complex, class I, B)
- TRIM37 (tripartite motif containing 37)
- RUSC1 (RUN and SH3 domain containing 1)
- RPE (ribulose-5-phosphate-3-epimerase)
- LYSMD3 (LysM domain containing 3)
- EPS8L1 (EPS8 signaling adaptor L1)
- SEMA7A (semaphorin 7A (JohnMiltonHagen blood group))
- RASSF3 (Ras association domain family member 3)
- C2orf76 (chromosome 2 open reading frame 76)
- ZBTB7A (zinc finger and BTB domain containing 7A)
- H1-0 (H1.0 linker histone)
- GNAQ (G protein subunit alpha q)
- ZER1 (zyg-11 related cell cycle regulator)
- SUPT7L (SPT7 like, STAGA complex subunit gamma)
- PTTG1 (PTTG1 regulator of sister chromatid separation, securin)
- NLRX1 (NLR family member X1)
- AREL1 (apoptosis resistant E3 ubiquitin protein ligase 1)
- CDS2 (CDP-diacylglycerol synthase 2)
- PROSER3 (proline and serine rich 3)
- GAS2L1 (growth arrest specific 2 like 1)
- SLC67A1 (solute carrier family 67 member 1)
- CISD3 (CDGSH iron sulfur domain 3)
- CDC25B (cell division cycle 25B)

Low expression (99):
- DCDC1 (doublecortin domain containing 1)
- ALK (ALK receptor tyrosine kinase)
- STARD3 (StAR related lipid transfer domain containing 3)
- MYT1 (myelin transcription factor 1)
- ETFDH (electron transfer flavoprotein dehydrogenase)
- ZNF275 (zinc finger protein 275)
- RNF138 (ring finger protein 138)
- PDIK1L (PDLIM1 interacting kinase 1 like)
- SPRTN (SprT-like N-terminal domain)
- CUL7 (cullin 7)
- PARP9 (poly(ADP-ribose) polymerase family member 9)
- ADSS1 (adenylosuccinate synthase 1)
- POLR2K (RNA polymerase II, I and III subunit K)
- MT-CO2 (mitochondrially encoded cytochrome c oxidase II)
- HECA (HECA ribonucleoprotein granule regulator)
- PIGW (phosphatidylinositol glycan anchor biosynthesis class W)
- LIN54 (lin-54 DREAM MuvB core complex component)
- CD99 (CD99 molecule (Xg blood group))
- COXFA4 (cytochrome c oxidase associated subunit FA4)
- CD58 (CD58 molecule)
- LARP6 (La ribonucleoprotein 6, translational regulator)
- ZCCHC10 (zinc finger CCHC-type containing 10)
- POLH (DNA polymerase eta)
- ARSD (arylsulfatase D)
- COX7A2 (cytochrome c oxidase subunit 7A2)
- RAD1 (RAD1 checkpoint DNA exonuclease)
- GJC1 (gap junction protein gamma 1)
- MCTP2 (multiple C2 and transmembrane domain containing 2)
- PCGF5 (polycomb group ring finger 5)
- PDE4A (phosphodiesterase 4A)
- SASH1 (SAM and SH3 domain containing 1)
- RIMOC1 (RAB7A interacting MON1-CCZ1 complex subunit 1)
- VEZT (vezatin, adherens junctions transmembrane protein)
- YIF1A (Yip1 interacting factor homolog A, membrane trafficking protein)
- SIVA1 (SIVA1 apoptosis inducing factor)
- SPRYD7 (SPRY domain containing 7)
- KDM5B (lysine demethylase 5B)
- TMEM14C (transmembrane protein 14C)
- REV3L (REV3 like, DNA directed polymerase zeta catalytic subunit)
- HIPK3 (homeodomain interacting protein kinase 3)
- LAMP2 (lysosome associated membrane protein 2)
- C5orf34 (chromosome 5 open reading frame 34)
- AGAP2 (ArfGAP with GTPase domain, ankyrin repeat and PH domain 2)
- DIXDC1 (DIX domain containing 1)
- KMT2B (lysine methyltransferase 2B)
- MLXIPL (MLX interacting protein like)
- BET1 (Bet1 golgi vesicular membrane trafficking protein)
- TRIM23 (tripartite motif containing 23)
- NRIP1 (nuclear receptor interacting protein 1)
- ZBED2 (zinc finger BED-type containing 2)
- MINDY4 (MINDY lysine 48 deubiquitinase 4)
- CD59 (CD59 molecule (CD59 blood group))
- CLDN7 (claudin 7)
- DONSON (DNA replication fork stabilization factor DONSON)
- MT1X (metallothionein 1X)
- PET100 (PET100 cytochrome c oxidase chaperone)
- DNAH9 (dynein axonemal heavy chain 9)
- EPHB3 (EPH receptor B3)
- GTPBP2 (GTP binding protein 2)
- RBCK1 (RANBP2-type and C3HC4-type zinc finger containing 1)
- HIVEP1 (HIVEP zinc finger 1)
- COX6B1 (cytochrome c oxidase subunit 6B1)
- SIAE (sialic acid acetylesterase)
- TEPSIN (TEPSIN adaptor related protein complex 4 accessory protein)
- PIP5K1C (phosphatidylinositol-4-phosphate 5-kinase type 1 gamma)
- CHML (CHM like Rab escort protein)
- LMTK2 (lemur tail kinase 2)
- CD151 (CD151 molecule (Raph blood group))
- ZNF714 (zinc finger protein 714)
- GCSH (glycine cleavage system protein H)
- EWSR1 (EWS RNA binding protein 1)
- LPCAT3 (lysophosphatidylcholine acyltransferase 3)
- ADPRH (ADP-ribosylarginine hydrolase)
- CCDC158 (coiled-coil domain containing 158)
- LIMS1 (LIM zinc finger domain containing 1)
- DKK1 (dickkopf Wnt signaling pathway inhibitor 1)
- RDH10 (retinol dehydrogenase 10)
- MARCHF7 (membrane associated ring-CH-type finger 7)
- ANAPC10 (anaphase promoting complex subunit 10)
- B2M (beta-2-microglobulin)
- NUS1 (NUS1 dehydrodolichyl diphosphate synthase subunit)
- ELOC (elongin C)
- MDK (midkine)
- NUTF2 (nuclear transport factor 2)
- COMMD1 (copper metabolism domain containing 1)
- FHL2 (four and a half LIM domains 2)
- VTA1 (vesicle trafficking 1)
- SDF4 (stromal cell derived factor 4)
- GNPTG (N-acetylglucosamine-1-phosphate transferase subunit gamma)
- CAND2 (cullin associated and neddylation dissociated 2 (putative))
- C2CD2L (C2CD2 like)
- RNF146 (ring finger protein 146)
- SIL1 (SIL1 nucleotide exchange factor)
- RBM41 (RNA binding motif protein 41)
- PLIN2 (perilipin 2)
- CEP89 (centrosomal protein 89)
- CRADD (CARD and death domain containing adaptor protein)
- CACNA1A (calcium voltage-gated channel subunit alpha1 A)
- ADGRL1 (adhesion G protein-coupled receptor L1)

Gene set: MLS0315771
Link: https://pubchem.ncbi.nlm.nih.gov/compound/1510389
